Compound: gabapentin
Species: Homo sapiens
Database: DSigDB
Evidence: expression signature from Connectivity Map microarrays

Down in HL60 cells (5):
- DMP1 (dentin matrix acidic phosphoprotein 1)
- ABO (ABO, alpha 1-3-N-acetylgalactosaminyltransferase and alpha 1-3-galactosyltransferase)
- IFT74 (intraflagellar transport 74)
- POLH (DNA polymerase eta)
- SSX1 (SSX family member 1)

Down in PC3 cells (1):
ADRB2

Up in PC3 cells (1):
ISG20
